CPC005 MCF7 6H-bntx maleate-10.0
Homo sapiens, Enrichr library LINCS L1000 Chem Pert

Set type: genes differentially expressed after treatment with a drug or compound
Resource: https://clue.io/

Up-regulated or higher (125):
- DUSP5 (dual specificity phosphatase 5)
- PTK2B (protein tyrosine kinase 2 beta)
- BAHCC1 (BAH domain and coiled-coil containing 1)
- CYP46A1 (cytochrome P450 family 46 subfamily A member 1)
- RAD50 (RAD50 double strand break repair protein)
- CDH3 (cadherin 3)
- PLCE1 (phospholipase C epsilon 1)
- TLCD3A (TLC domain containing 3A)
- ADH5 (alcohol dehydrogenase 5 (class III), chi polypeptide)
- PRDX6 (peroxiredoxin 6)
- ECD (ecdysoneless cell cycle regulator)
- HSPH1 (heat shock protein family H (Hsp110) member 1)
- FNBP1 (formin binding protein 1)
- CCR9 (C-C motif chemokine receptor 9)
- AK2 (adenylate kinase 2)
- PPCDC (phosphopantothenoylcysteine decarboxylase)
- CYLD (CYLD lysine 63 deubiquitinase)
- VAPB (VAMP associated protein B and C)
- CCNH (cyclin H)
- HNF4G (hepatocyte nuclear factor 4 gamma)
- CNMD (chondromodulin)
- AP2S1 (adaptor related protein complex 2 subunit sigma 1)
- BSPRY (B-box and SPRY domain containing)
- LAP3 (leucine aminopeptidase 3)
- ADCYAP1 (adenylate cyclase activating polypeptide 1)
- HOMER2 (homer scaffold protein 2)
- CBX3 (chromobox 3)
- C2orf42 (chromosome 2 open reading frame 42)
- SIRT3 (sirtuin 3)
- CALM3 (calmodulin 3)
- NR0B2 (nuclear receptor subfamily 0 group B member 2)
- EGFR (epidermal growth factor receptor)
- AASS (aminoadipate-semialdehyde synthase)
- SH3BP5 (SH3 domain binding protein 5)
- HSP90B1 (heat shock protein 90 beta family member 1)
- MBNL1 (muscleblind like splicing regulator 1)
- ASRGL1 (asparaginase and isoaspartyl peptidase 1)
- PSMD10 (proteasome 26S subunit, non-ATPase 10)
- CRABP1 (cellular retinoic acid binding protein 1)
- ANKRD10 (ankyrin repeat domain 10)
- ZW10 (zw10 kinetochore protein)
- BAIAP2 (BAR/IMD domain containing adaptor protein 2)
- H2BC4 (H2B clustered histone 4)
- DHRS9 (dehydrogenase/reductase 9)
- PKP3 (plakophilin 3)
- DYNC2LI1 (dynein cytoplasmic 2 light intermediate chain 1)
- CACNA1D (calcium voltage-gated channel subunit alpha1 D)
- KNL1 (kinetochore scaffold 1)
- COPZ2 (coat protein complex I subunit zeta 2)
- AKR1B1 (aldo-keto reductase family 1 member B)
- JPT2 (Jupiter microtubule associated homolog 2)
- BBX (BBX high mobility group box domain containing)
- GABRB3 (gamma-aminobutyric acid type A receptor subunit beta3)
- ELF5 (E74 like ETS transcription factor 5)
- SFN (stratifin)
- HEMK1 (HemK methyltransferase 1, mitochondrial release factors N(5)-glutamine)
- DDX23 (DEAD-box helicase 23)
- NUSAP1 (nucleolar and spindle associated protein 1)
- CNTN1 (contactin 1)
- ANXA4 (annexin A4)
- ANKRA2 (ankyrin repeat family A member 2)
- UBQLN2 (ubiquilin 2)
- CPD (carboxypeptidase D)
- GAS2 (growth arrest specific 2)
- ACD (ACD shelterin complex subunit and telomerase recruitment factor)
- REG1CP (regenerating family member 1 gamma, pseudogene)
- INKA2 (inka box actin regulator 2)
- FOXM1 (forkhead box M1)
- CACNG4 (calcium voltage-gated channel auxiliary subunit gamma 4)
- PTPRF (protein tyrosine phosphatase receptor type F)
- CD44 (CD44 molecule (IN blood group))
- MPC2 (mitochondrial pyruvate carrier 2)
- KIRREL1 (kirre like nephrin family adhesion molecule 1)
- ARL6IP1 (ARL6 interacting reticulophagy regulator 1)
- MRM2 (mitochondrial rRNA methyltransferase 2)
- CACNG5 (calcium voltage-gated channel auxiliary subunit gamma 5)
- IGHM (immunoglobulin heavy constant mu)
- ADAP1 (ArfGAP with dual PH domains 1)
- TAF1A (TATA-box binding protein associated factor, RNA polymerase I subunit A)
- ITGA4 (integrin subunit alpha 4)
- HERC6 (HECT and RLD domain containing E3 ubiquitin protein ligase family member 6)
- SCYL3 (SCY1 like pseudokinase 3)
- RASL12 (RAS like family 12)
- STIMATE (STIM activating enhancer)
- SNX6 (sorting nexin 6)
- ODAD2 (outer dynein arm docking complex subunit 2)
- UTP14A (UTP14A small subunit processome component)
- C11orf71 (chromosome 11 open reading frame 71)
- CCL25 (C-C motif chemokine ligand 25)
- GTF2E2 (general transcription factor IIE subunit 2)
- MYO1F (myosin IF)
- CDC27 (cell division cycle 27)
- C2CD5 (C2 calcium dependent domain containing 5)
- CFH (complement factor H)
- JUN (Jun proto-oncogene, AP-1 transcription factor subunit)
- GPR107 (G protein-coupled receptor 107)
- TJAP1 (tight junction associated protein 1)
- BAP1 (BRCA1 associated deubiquitinase 1)
- XPNPEP1 (X-prolyl aminopeptidase 1)
- CLN8 (CLN8 transmembrane ER and ERGIC protein)
- FOXC2 (forkhead box C2)
- LGMN (legumain)
- FBXL12 (F-box and leucine rich repeat protein 12)
- CHD8 (chromodomain helicase DNA binding protein 8)
- ANGPTL2 (angiopoietin like 2)
- ITGB1 (integrin subunit beta 1)
- RITA1 (RBPJ interacting and tubulin associated 1)
- DYSF (dysferlin)
- DICER1 (dicer 1, ribonuclease III)
- GPR22 (G protein-coupled receptor 22)
- PRCP (prolylcarboxypeptidase)
- LSM14A (LSM14A mRNA processing body assembly factor)
- ATP6V1E1 (ATPase H+ transporting V1 subunit E1)
- KLHL21 (kelch like family member 21)
- ZNF586 (zinc finger protein 586)
- CCDC59 (coiled-coil domain containing 59)
- NREP (neuronal regeneration related protein)
- ZC3H7B (zinc finger CCCH-type containing 7B)
- FGF5 (fibroblast growth factor 5)
- KCNK1 (potassium two pore domain channel subfamily K member 1)
- DGCR11 (DiGeorge syndrome critical region gene 11)
- ATP2B4 (ATPase plasma membrane Ca2+ transporting 4)
- CCND2 (cyclin D2)
- LOXL1 (lysyl oxidase like 1)
- CDKN2A (cyclin dependent kinase inhibitor 2A)

Down-regulated or lower (121):
- AASDHPPT (aminoadipate-semialdehyde dehydrogenase-phosphopantetheinyl transferase)
- ABCC6 (ATP binding cassette subfamily C member 6)
- ABCF3 (ATP binding cassette subfamily F member 3)
- ABRAXAS2 (abraxas 2, BRISC complex subunit)
- ACRV1 (acrosomal vesicle protein 1)
- ADCY9 (adenylate cyclase 9)
- AFM (afamin)
- AGGF1 (angiogenic factor with G-patch and FHA domains 1)
- AKAP13 (A-kinase anchoring protein 13)
- ALDH6A1 (aldehyde dehydrogenase 6 family member A1)
- ANK1 (ankyrin 1)
- ANK2 (ankyrin 2)
- ANO10 (anoctamin 10)
- APAF1 (apoptotic peptidase activating factor 1)
- APRT (adenine phosphoribosyltransferase)
- ARFGEF1 (ARF guanine nucleotide exchange factor 1)
- ARTN (artemin)
- ASGR1 (asialoglycoprotein receptor 1)
- ASMT (acetylserotonin O-methyltransferase)
- ATP8B2 (ATPase phospholipid transporting 8B2)
- AUP1 (AUP1 lipid droplet regulating VLDL assembly factor)
- BMAL1 (basic helix-loop-helix ARNT like 1)
- CACNA1A (calcium voltage-gated channel subunit alpha1 A)
- CACNA1D (calcium voltage-gated channel subunit alpha1 D)
- CALD1 (caldesmon 1)
- CASP2 (caspase 2)
- CCDC33 (coiled-coil domain containing 33)
- CCDC40 (coiled-coil domain 40 molecular ruler complex subunit)
- CD63 (CD63 molecule)
- CENPN (centromere protein N)
- CERS4 (ceramide synthase 4)
- CHL1 (cell adhesion molecule L1 like)
- CLCN7 (Cl-/H+ antiporter 7)
- CLDN18 (claudin 18)
- CLTA (clathrin light chain A)
- CLUL1 (clusterin like 1)
- CMPK1 (cytidine/uridine monophosphate kinase 1)
- CNOT4 (CCR4-NOT transcription complex subunit 4)
- CNOT8 (CCR4-NOT transcription complex subunit 8)
- COPB2 (coat protein complex I subunit beta 2)
- COPS7B (COP9 signalosome subunit 7B)
- COPS8 (COP9 signalosome subunit 8)
- CPNE3 (copine 3)
- CPOX (coproporphyrinogen oxidase)
- CSTF1 (cleavage stimulation factor subunit 1)
- CTNNA1 (catenin alpha 1)
- CTTN (cortactin)
- CUL3 (cullin 3)
- CYP11A1 (cytochrome P450 family 11 subfamily A member 1)
- DCP1A (decapping mRNA 1A)
- DDR1 (discoidin domain receptor tyrosine kinase 1)
- DEPDC5 (DEP domain containing 5, GATOR1 subcomplex subunit)
- DGCR6L (DiGeorge syndrome critical region gene 6 like)
- DNAJB1 (DnaJ heat shock protein family (Hsp40) member B1)
- DPM3 (dolichyl-phosphate mannosyltransferase subunit 3, regulatory)
- DSP (desmoplakin)
- DUSP4 (dual specificity phosphatase 4)
- EBP (EBP cholestenol delta-isomerase)
- EPB41L1 (erythrocyte membrane protein band 4.1 like 1)
- EPOR (erythropoietin receptor)
- ESRP2 (epithelial splicing regulatory protein 2)
- ETF1 (eukaryotic translation termination factor 1)
- EXT2 (exostosin glycosyltransferase 2)
- FFAR2 (free fatty acid receptor 2)
- FOXD2 (forkhead box D2)
- GABBR2 (gamma-aminobutyric acid type B receptor subunit 2)
- GAP43 (growth associated protein 43)
- GAR1 (GAR1 ribonucleoprotein)
- GNG12 (G protein subunit gamma 12)
- HEPH (hephaestin)
- HK3 (hexokinase 3)
- ICAM2 (intercellular adhesion molecule 2)
- IDH2 (isocitrate dehydrogenase (NADP(+)) 2)
- IL1R1 (interleukin 1 receptor type 1)
- IMPDH1 (inosine monophosphate dehydrogenase 1)
- IPO9 (importin 9)
- ITGA2B (integrin subunit alpha 2b)
- JADE2 (jade family PHD finger 2)
- KPLCE (KPRP N-terminal and LCE C-terminal like protein)
- LOC100508797
- LPGAT1 (lysophosphatidylglycerol acyltransferase 1)
- MFNG (MFNG O-fucosylpeptide 3-beta-N-acetylglucosaminyltransferase)
- MSH6 (mutS homolog 6)
- MTCL1 (microtubule crosslinking factor 1)
- NALF2 (NALCN channel auxiliary factor 2)
- NAV2 (neuron navigator 2)
- NOVA1 (NOVA alternative splicing regulator 1)
- NRAS (NRAS proto-oncogene, GTPase)
- PRKACA (protein kinase cAMP-activated catalytic subunit alpha)
- PRKCI (protein kinase C iota)
- RETREG2 (reticulophagy regulator family member 2)
- RRN3 (RNA polymerase I transcription factor RRN3)
- RSRP1 (arginine and serine rich protein 1)
- SKP1 (S-phase kinase associated protein 1)
- SLF2 (SMC5/6 complex localization factor 2)
- TRIM2 (tripartite motif containing 2)
- TSPAN3 (tetraspanin 3)
- VCAN (versican)
- VCP (valosin containing protein)
- WDR83OS (WD repeat domain 83 opposite strand)
- WNT7A (Wnt family member 7A)
- WSB2 (WD repeat and SOCS box containing 2)
- ZNF274 (zinc finger protein 274)
- ZNF783 (zinc finger protein 783)
- ZNF787 (zinc finger protein 787)
- ZNF79 (zinc finger protein 79)
- ZNF821 (zinc finger protein 821)
- ZNF83 (zinc finger protein 83)
- ZNF839 (zinc finger protein 839)
- ZNF84 (zinc finger protein 84)
- ZNHIT1 (zinc finger HIT-type containing 1)
- ZNHIT2 (zinc finger HIT-type containing 2)
- ZNHIT3 (zinc finger HIT-type containing 3)
- ZNHIT6 (zinc finger HIT-type containing 6)
- ZP2 (zona pellucida glycoprotein 2)
- ZPBP (zona pellucida binding protein)
- ZRSR2 (zinc finger CCCH-type, RNA binding motif and serine/arginine rich 2)
- ZSCAN12 (zinc finger and SCAN domain containing 12)
- ZSCAN16 (zinc finger and SCAN domain containing 16)
- ZYX (zyxin)
- ZZEF1 (zinc finger ZZ-type and EF-hand domain containing 1)
